BRD-K63277230
Homo sapiens, Harmonizome dataset LINCS L1000 CMAP Chemical Perturbation Consensus Signatures

Set type: small molecule perturbation
Association: gene-small molecule associations by differential expression of gene following small molecule perturbation
Measurement: gene expression by L1000 assay

Increased expression (253):
PMM2, HOXC6, TMEM135, BNIP3L, MTHFD2, PHKA2, PPFIBP1, RIMBP2, HOXC10, TDG, TBC1D8B, FAM110B, KIAA0040, DDR2, NSMCE4A, NR2C1, LEPROTL1, CD3D, PELI2, TMCO1, SEC31B, PLCB4, AAMDC, RANBP10, PSG2,
TBX3, YJU2B, ATF3, MMP1, CIAO3, CPSF6, TFDP2, HCCS, SNTB2, MFAP3, CTCF, TOX, DR1, EXT2, HAGH, TAF7, FLT4, ZNF263, WDR45, SRSF6, AKAP9, AMT, NECAP2, MCM2, GTF2E2,
FAR2, NSUN5, TYW1, CD46, FAM13A, UBFD1, THRA, PDHA1, GLRX5, CCNL2, ZDHHC17, PTPN6, DAB2, KHDRBS3, GNL2, PHOX2B, NSUN5P1, HMGCL, AGL, ATP8B2, FYB1, ANKRD49, PAPSS2, CPT1A, SLC30A5,
AMMECR1, SLC25A46, NBR1, MLEC, VPS16, RALA, COBLL1, SSPN, GRK3, ADAMTS1, PGM3, PSG7, TIAL1, POGLUT1, RIC8B, ZNF23, LTN1, NELFE, SCGN, CNPPD1, BSDC1, PAN2, TRIM52, PRRC1, GOLGA4,
BUB3, NDFIP1, PCGF2, NDP, SRPRB, TTC39A, TSC2, TAP1, USP15, MZF1, IFT140, ERMAP, GORASP1, UNC5C, PIK3R3, POMGNT1, SPRING1, MOCS1, ZSCAN32, PRP4K, CD164, HOXC11, ACTL6A, DERL2, TERF2IP,
DOP1A, BRD2, SLC46A3, NDUFA9, PECR, CPSF4, ARMCX1, APOL2, ATG4A, TYK2, SUCLG1, ICA1, SRSF5, PRCC, UNC13B, TDRD1, THBD, MMUT, IRF1, WRAP73, TMOD1, WDR59, RXRB, GABRB3, ITGAV,
YPEL5, ZDHHC11, GSTM4, GCH1, ZNF862, PDHX, ST20, SIGLEC6, NKRF, HAND1, TRIB2, UTP3, METTL22, UNC13A, EGLN3, GHR, LTB, TRIT1, FTSJ1, APOBEC1, DICER1, MMP12, TMEM131L, LARP4, MAGEH1,
GOLGA5, TMEM106C, DAXX, SV2A, SENP6, WHR1, USP16, DHX16, PIGK, EFNB2, CUL4B, WDR70, DEPP1, BCKDHB, TNKS2, CER1, EXOSC10, GLG1, SEPHS2, GFOD3P, CDK1, FIG4, CHTOP, MCCC1, CEP104,
ADA, NPPB, NEAT1, MRAP, EIF2B1, CMTR1, LRRC8B, WTAP, SAMM50, PRLR, HAT1, WT1-AS, POFUT2, OFD1, SPSB1, SLC7A6, CFDP1, KIF11, VPS45, PATZ1, ZNF451, BPGM, EXOC2, RARS1, FGF2,
H1-2, AKR7A2, GRIK2, ECT2, DOK5, OGT, MGP, NSFL1C, PKN2, TRIM27, PPP1R11, PPP2R1B, TMEM8B, CYP26B1, SELENBP1, PRR14, MMP3, NUPR1, VPS26C, CSAD, USP33, USH1C, FYN, RBM15, BMX,
ANKRD13C-DT, TARBP2, MGST3

Decreased expression (371):
HLA-DRB1, HLA-DRA, CADM3, FOXN1, PTDSS1, HLA-DPA1, CES1, S1PR5, H4C7, SCNN1B, PCDH7, KRT33A, FXYD1, CD74, EPHX3, CHAD, DCTD, PCDHA6, AVP, DOK3, CD19, B3GNT4, KLF3-AS1, EML3, CLEC2D,
REXO4, GIPR, FLVCR2, MSC, OR2F2, FN3K, SGCA, WDHD1, GABRP, LGALS14, ZBTB33, IL2, RECQL5, RFX1, MTERF3, MOS, SLC6A14, MRPL36, RPL35, SERPINB3, GALK1, ATP1A2, CDH7, P2RY10, OVOL1,
SFN, PRKCG, ARSA, OR10H2, RPL14, FAM13C, CA3, SLC25A42, PLEKHA2, FKBP11, IL4, CAPN6, GARNL3, DKK4, SCRN1, PRRG3, SSNA1, GPR132, RPL13P5, OPRD1, H2BC13, GAD2, BCAS4, IL3, MAGEC2,
SPANXD, HLA-DMA, KCND3, CDA, NPFFR1, UQCRB, SERPINB4, RXFP3, HTR1D, STK4, KLK13, KIFC3, FFAR3, MS4A2, TEX10, TDRKH, FKBP8, PCDH8, KCNK13, QPCTL, ALDH3B1, RTL8A, RGS20, KCNV2, TNFSF11,
GALE, RPL28, CD79A, RNF32, URM1, PYGO1, CHRNB3, TNNI2, DZIP3, GPR87, CD37, FCF1, SLC5A2, ARPC5L, PHF24, RBL1, SLC36A1, POLE2, P2RY2, FUT7, GRIK3, POLR1E, CCL23, CYP2C18, GUF1,
RAB11B, NPHP1, ANXA5, PRLH, OR2J3, BPESC1, ALOX12, JPH2, PIEZO2, SLC49A3, CLN6, OR7E14P, EEF1D, FLNA, TNFRSF17, SERPINA4, POU2AF1, CGB3, PPDPF, KLRG1, SLC75A1, MSMB, PDX1, KIF5C, BLVRA,
PITPNM3, OBSCN, TRMT9B, OR11A1, B4GALNT1, PRDX1, RPL11, KCNJ4, LRRC20, EHMT1, TAF1A, OR1A2, PDE4C, ZNF391, ALDH3A1, CYBA, LMTK1, SEC61A2, LDB3, PGC, ULK4, FGF22, MAST1, IGFLR1, SLPI,
MIA, PSCA, GRM7, PCDHA9, N4BP3, ZNF804A, MAB21L4, PLP1, MALL, EN2, ADAM29, POLR3G, PRELID3A, PAX9, CDC123, PRDM12, RNF208, LHX3, PRELP, NAALADL1, PCDHGA9, CACNA1G, CSNK1G1, EREG, HTR4,
FN1, SLC7A4, CDC42EP1, SOX9, MLN, LILRB2, BMP8B, PACSIN3, ZNF141, AVPR1B, EDF1, KIF24, NCK2, EIF3D, PDE4D, TPSAB1, GABRG2, PKIA, ELOVL2, APOL5, TMA16, HAPLN2, GNRHR, CHM, CCDC134,
OXT, SMPX, KLHL41, NRL, FTL, ACTL7A, SLC6A15, COQ2, GSTM5, CYSLTR1, GPR88, MYOD1, OR3A1, RNF17, SSTR1, EVPL, LOXL3, IFI30, NUDT13, BMAL2, PCDHB8, EEA1, LY6D, WNT3, EDN3,
RTL8C, RYR3, GJB5, HRH3, VWA7, UPF2, GNRH2, SPATS2L, NCS1, SLC6A3, LSP1, RYR1, NAA80, CTF1, CPN1, MTHFR, KCNH4, IDUA, B2M, SLAMF7, LSM7, MVD, SFMBT1, BAIAP3, PNOC,
RABGAP1, OR7A10, SLC12A5, PRDM8, RHOD, VAV2, GPR25, CRCT1, KANSL1L, ACTR8, NPAP1, GPX7, NRXN1, PRDM1, TGM2, PPY2P, POLDIP2, SMAD7, VENTXP1, CYP2F1, LRRC3, CD101, GPR37, RPL12, CLCF1,
CADPS, RPL29, PAX7, MCF2L2, TMEM59L, MS4A1, EEF1B2, KRT33B, CACNA1C, IL5, ALKBH4, PKP3, USP22, TAC1, DGKQ, JPT2, MYOZ3, RASL10A, GALR2, OR6A2, FCGR1A, PRSS22, TNP2, FOXD3, MBD3,
MAGI1, SPINK5, TMPRSS15, LIAS, MAGEB2, MRPL24, SCRIB, THG1L, HNRNPA3P1, CHMP6, PVT1, ESRRB, GPM6B, LHX2, RPS6, PDE7B, RLBP1, IVL, GUCY2F, GPR135, RANBP17, NXPE3, DOT1L, KANK1, ASMTL-AS1,
SPRR3, IL18, MAML3, TTLL4, SPI1, NYX, ARHGEF11, NDOR1, ADCY10, SLC22A14, POMC, NCR3, PYGM, TTC9, XYLB, RPL24, MCTP1, HCN2, ABCB8, RASL12, KRT37
